# CPC006 A549 6H-tyrphostin ag 1478-56.78

Organism: Homo sapiens
Source: Enrichr library LINCS L1000 Chem Pert
Set type: genes differentially expressed after treatment with a drug or compound
Resource: https://clue.io/

Up-regulated or higher (127):
ABI2 ACOX3 ACTN2 ADCY2 ADCYAP1 AKR1C2 ANP32A ARF6 ARID1A ASCL1 ASRGL1 ATP11A BCL2L14 BICD1 BIRC2 BTBD2 BTF3P11 BUB1 C2CD5 C5 CA4 CAPN10 CAV2 CBLL1 CCL25
CD40 CD80 CDH3 CDK10 CEP76 CFH CFLAR CLPP CNOT8 COL8A2 COPS7A CPD CROCC CTSB CUL5 CYP2E1 CYP2J2 DCAF10 DHRS12 DNMT3L DRD2 DSE DTX3 DUT DYNC2LI1
EHD2 ENTREP3 EPN2 EPOR ERC2 ETV2 EZH1 FAM13B FAM20B FBN1 FBXL12 FBXL5 FBXO24 FBXO9 FFAR2 FSCN1 FUS GCFC2 GDI2 GLP2R GNAI2 GRID2 GRIK1 GTPBP1 GTSE1
GULP1 HDAC6 HIGD1B HNF4A HSD17B11 IRS4 JUN KCNQ1 LSM14A MAIP1 MAP2K3 MAPKBP1 MNAT1 MPC2 NOS3 NPEPL1 NPRL3 NQO2 NUDT7 OXA1L PCDH7 PCNX1 PHKB PLVAP PLXNA1
PLXNB1 POLE2 PPARG PRKAG2 PRX RAB5C REEP4 RIMS2 SIKE1 SLC22A1 SLC35E2A SNCA SOX11 SPPL2B SQLE SRC SRGN SSTR3 THAP11 TRAPPC3 TRIM13 UBQLN2 VWA7 WIPI1 ZNF821
ZNF862 ZWINT

Down-regulated or lower (99):
- GAPDH (glyceraldehyde-3-phosphate dehydrogenase)
- ATP8B4 (ATPase phospholipid transporting 8B4 (putative))
- CPD (carboxypeptidase D)
- BNC2 (basonuclin zinc finger protein 2)
- H2BC8 (H2B clustered histone 8)
- APMAP (adipocyte plasma membrane associated protein)
- EP300 (EP300 lysine acetyltransferase)
- CENPC (centromere protein C)
- MAP2K4 (mitogen-activated protein kinase kinase 4)
- LINC01565 (long independently transcribed non-coding RNA 1565)
- CACNA1I (calcium voltage-gated channel subunit alpha1 I)
- MELK (maternal embryonic leucine zipper kinase)
- IL17RC (interleukin 17 receptor C)
- CDC14B (cell division cycle 14B)
- BGN (biglycan)
- ABCA1 (ATP binding cassette subfamily A member 1)
- ACTR5 (actin related protein 5)
- ARMC9 (armadillo repeat containing 9)
- PPWD1 (peptidylprolyl isomerase domain and WD repeat containing 1)
- TMEM258 (transmembrane protein 258)
- CDKN1C (cyclin dependent kinase inhibitor 1C)
- KNOP1 (lysine rich nucleolar protein 1)
- XBP1 (X-box binding protein 1)
- HFE (homeostatic iron regulator)
- ARHGEF2 (Rho/Rac guanine nucleotide exchange factor 2)
- PUS7L (pseudouridine synthase 7 like)
- AMDHD2 (amidohydrolase domain containing 2)
- EED (embryonic ectoderm development)
- LAMP5 (lysosome associated membrane protein 5)
- TSKU (tsukushi, small leucine rich proteoglycan)
- CHD8 (chromodomain helicase DNA binding protein 8)
- PRKCI (protein kinase C iota)
- FERMT2 (FERM domain containing kindlin 2)
- ACAD8 (acyl-CoA dehydrogenase family member 8)
- PTPRF (protein tyrosine phosphatase receptor type F)
- CTRB2 (chymotrypsinogen B2)
- ANO2 (anoctamin 2)
- IPO7 (importin 7)
- CLN3 (CLN3 lysosomal/endosomal transmembrane protein, battenin)
- APBB2 (amyloid beta precursor protein binding family B member 2)
- CHL1 (cell adhesion molecule L1 like)
- ADK (adenosine kinase)
- IL16 (interleukin 16)
- CASP3 (caspase 3)
- HSPH1 (heat shock protein family H (Hsp110) member 1)
- PYY (peptide YY)
- ALAD (aminolevulinate dehydratase)
- DPY19L2P2 (DPY19L2 pseudogene 2)
- SNX11 (sorting nexin 11)
- GTF2E2 (general transcription factor IIE subunit 2)
- ADCK2 (aarF domain containing kinase 2)
- LPGAT1 (lysophosphatidylglycerol acyltransferase 1)
- CLN8 (CLN8 transmembrane ER and ERGIC protein)
- ASF1A (anti-silencing function 1A histone chaperone)
- FLAD1 (flavin adenine dinucleotide synthetase 1)
- FAM13A (family with sequence similarity 13 member A)
- BID (BH3 interacting domain death agonist)
- CHST3 (carbohydrate sulfotransferase 3)
- EHD1 (EH domain containing 1)
- ADAM17 (ADAM metallopeptidase domain 17)
- DRAM1 (DNA damage regulated autophagy modulator 1)
- ATP8B2 (ATPase phospholipid transporting 8B2)
- SH3BP5 (SH3 domain binding protein 5)
- CES3 (carboxylesterase 3)
- LAMA3 (laminin subunit alpha 3)
- APOF (apolipoprotein F)
- CD81 (CD81 molecule)
- API5 (apoptosis inhibitor 5)
- MPP3 (MAGUK p55 scaffold protein 3)
- DMAC2L (distal membrane arm assembly component 2 like)
- ENPP1 (ectonucleotide pyrophosphatase/phosphodiesterase 1)
- EML3 (EMAP like 3)
- ATP5MJ (ATP synthase membrane subunit j)
- TSPAN4 (tetraspanin 4)
- IVD (isovaleryl-CoA dehydrogenase)
- ADRA1A (adrenoceptor alpha 1A)
- GNA11 (G protein subunit alpha 11)
- LRRC15 (leucine rich repeat containing 15)
- DPP6 (dipeptidyl peptidase like 6)
- CTTN (cortactin)
- B3GALT1 (beta-1,3-galactosyltransferase 1)
- DNPH1 (2'-deoxynucleoside 5'-phosphate N-hydrolase 1)
- APPBP2 (amyloid beta precursor protein binding protein 2)
- LMX1B (LIM homeobox transcription factor 1 beta)
- ADAM12 (ADAM metallopeptidase domain 12)
- TMEM97 (transmembrane protein 97)
- BCAT2 (branched chain amino acid transaminase 2)
- ACOT7 (acyl-CoA thioesterase 7)
- C6orf62 (chromosome 6 open reading frame 62)
- NR4A3 (nuclear receptor subfamily 4 group A member 3)
- CDC16 (cell division cycle 16)
- CALU (calumenin)
- CNNM3 (cyclin and CBS domain divalent metal cation transport mediator 3)
- HADHA (hydroxyacyl-CoA dehydrogenase trifunctional multienzyme complex subunit alpha)
- CD8B (CD8 subunit beta)
- TADA3 (transcriptional adaptor 3)
- DRD1 (dopamine receptor D1)
- TXNL4B (thioredoxin like 4B)
- ATP6V1E1 (ATPase H+ transporting V1 subunit E1)
